# CRCGN014_HEPG2_24H:J21

Organism: Homo sapiens
Source: Harmonizome dataset Carcinogenome Chemical Perturbation Carcinogenicity Signatures
Set type: small molecule perturbation
Association: gene-small molecule perturbation associations by differential expression of gene following small molecule perturbation
Measurement: gene expression by L1000 assay

2,5-dithiobiurea 39.2 um perturbation at 24 h in HEPG2 (Carcinogenome)

Increased expression (33):
MAMLD1 ADGRE5 BPHL DCUN1D4 HERC6 PPP1R13B ABCC5 UBQLN2 SYNE2 AMDHD2 C2CD2 SNAP25 TIMM22 PEX11A TIMP2 CEBPD PRKCH KCNK1 LPAR2 MYBL2 PPARG ZNF589 FZD7 PIP4K2B MAP7
RELB SQOR GFOD1 NOSIP DZIP1 LCN2 CHN1 RPP38

Decreased expression (29):
HSD17B11 MAPK13 HMG20B ADI1 DSG2 DNAJA3 CCNB1 NT5DC2 ST6GALNAC2 HERPUD1 THAP11 MRPS2 VAT1 TIMM9 PPP2R3C ISOC1 ITFG1 FBXL12 IARS2 ITGB1BP1 SNX11 ZMIZ1 RPS6KA1 NRIP1 PLEKHJ1
TARBP2 ATP6V1D LDHD EGF
